KAT2A
Homo sapiens, Harmonizome dataset LINCS L1000 CMAP CRISPR Knockout Consensus Signatures

K(lysine) acetyltransferase 2A. KAT2A, or GCN5, is a histone acetyltransferase (HAT) that functions primarily as a transcriptional activator. It also functions as a repressor of NF-kappa-B (see MIM 164011) by promoting ubiquitination of the NF-kappa-B subunit RELA (MIM 164014) in a HAT-independent manner (Mao et al., 2009 [PubMed 19339690]).[supplied by OMIM, Sep 2009] (NCBI Entrez Gene Database, 2648)

Link: https://ncbi.nlm.nih.gov/gene/2648
Set type: gene perturbation
Association: gene-gene associations by differential expression of gene A following perturbation of gene B
Measurement: gene expression by L1000 assay

Increased expression (249):
MAP7, ID1, TM4SF1, AKR1C3, DNAJC12, NNMT, SIRT3, JCHAIN, SERPINB5, TGFBI, CEACAM5, GJA1, CASP10, COQ8A, GPX2, GNAS, CXCL10, ID3, KRT17, SIK1, AKR1B10, CXCL5, SNAI2, RELB, PLA2G2A,
AMIGO2, CHAC1, FCGBP, CD40, MAP3K5, BTBD3, PDGFD, LUM, OXA1L, DNAJA3, TAP1, ADM, AQP1, PON2, PTGS2, AREG, AQP3, ASNS, MAGEA3, HEPH, KRT14, SLC12A2, COCH, WFDC1, LIMS1,
GCNT3, AGTR1, ADIRF, BEX3, IL13RA2, CA2, EPCAM, ALDH1A1, PRSS3, PLXND1, CDH17, SLC39A4, TUBB6, ABCC1, SPINK4, CXCL11, SPINK1, PARP12, MBOAT2, NOTCH1, CDC25B, GIMAP6, KLF2, GOLGA8A, SGK1,
MTCL1, ZEB1, MICAL2, CHPT1, QPCT, TXLNA, MXRA7, TLE4, PLSCR3, ASS1, WDR7, CD36, FXYD5, PROM1, COL15A1, FABP4, TBX3, NFATC1, INHBB, ICA1, TCIM, GRIA2, NID2, RAP1GAP2, ADARB1,
SAT1, CHN1, ABCC5, CSGALNACT1, KRT5, AKR1C1, CYTL1, TM9SF3, PERP, KYNU, TPD52, IL32, DUOX2, KRT81, IFI27, CXCL9, DCN, ATP9A, STAT1, LGALS4, ARNT2, SERPINI1, EEF1A2, HOXD1, GNG11,
CDKN1A, LXN, GPA33, PDGFRA, CHEK2, ABLIM1, BICC1, EPB41L4B, NTRK2, HERC6, ACTA2, GBP2, PCDH9, MUC13, HSPH1, IFIT3, TPM2, PSCA, C1S, ECM1, SLC20A1, LEF1, ZC3H12A, TRPA1, IFI6,
DMTF1, FN1, EFHC1, TRIM29, ALCAM, LY75, SPATA20, MALL, FAM13A, ZFP36L2, TENT5A, ISG20, MARCKSL1, MMP7, GSTM3, HMGCS2, RASA4, CTSK, RTN1, REXO2, DYNLL1, PPP3CA, XK, DEPTOR, ADAMDEC1,
WARS1, CEBPB, TNFRSF17, ADD3, CLEC3B, MTIF2, AVPI1, DOCK9, ABCA8, TUFT1, PIP4K2C, SOD2, TP53I3, C2CD2, PLPP2, CTSA, SLC39A14, GPRC5B, TUBA4A, TAX1BP3, SLCO4A1, SLCO3A1, KRT16, PUF60, TSPAN8,
ADRA2A, SLC25A14, BTN3A3, PIEZO1, CXCL2, ERMP1, ENTPD4, VCL, JAM3, SLC26A3, STON1, MARCHF8, SEMA3C, CD55, KRT20, WDR45, TAC1, TSC22D2, HEY1, ACAA2, BTN3A2, PSMB8, GCC2, HEBP2, TCIRG1,
PLEK2, HERC2, RAB40B, HSD17B2, PRAME, HLTF, CDIPT, TIMP1, CXCL8, UBAP2, CST1, ITGB4, POU2AF1, DYNC1I1, COG7, MMP3, RHOBTB3, NPY1R, COL6A3, CH25H, MME, AKR1B1, PI3, NR4A1

Decreased expression (249):
BCHE, BEX1, NFATC3, CD9, PDZK1, ARID4A, ESR1, KRT19, MAMLD1, CCL4, RPS4Y1, AK4, CCL20, ACAT2, PFKL, NREP, PTN, POSTN, ORM1, ZFP36L1, TPM4, ENO2, SCGB2A2, SLC1A1, WASHC4,
S100A12, S100A9, EXOC5, CDK14, PNMA2, PRKCB, GNA13, RNF167, ARHGDIB, TNC, PRUNE2, LPXN, ALDH1A2, GNAQ, NIBAN1, CXCR4, GLDC, ADGRG2, IL17RB, LYPD1, APMAP, CLEC11A, RAPSN, RETREG1, MGP,
RARRES2, CES1, RCBTB2, RAD23A, TMPRSS4, RAB23, PEG3, RASGRP1, CSRP2, GPC3, CCL14, SYBU, SLIT2, CITED2, LTBP1, FRS2, SERPINB2, ASCL1, FXYD6, SRSF1, BCAT1, PECR, FAM3C, CYRIA, TYROBP,
TGFB3, DDX3Y, BARD1, BCL2, PHLDA1, FHOD3, ALOX5AP, ABHD6, PPFIBP1, RBPJ, ZNF423, ELAVL1, PSIP1, PLOD2, MREG, ITGAM, CHRDL1, PITPNC1, PGAP1, KCTD20, CSRP3, RAMP1, NKG7, YEATS4, EIF4G1,
FLRT3, HCLS1, GFRA1, SUMO3, SFTPD, ERBB4, NR1H2, CACNA2D2, CAPG, ITGB3, WWTR1, NPM3, PNPLA3, BCL6, SERPIND1, MEIS2, DAAM1, UPB1, SINHCAF, LY86, BNC2, BZW1, CST7, EXPH5, IL7R,
NELL2, AFP, ADAM9, CAPZB, RAB17, ST3GAL6, GPX3, NFKB2, MAPK14, LGALS3, PKM, FGG, SALL2, MMP10, COPS7A, TANK, PAH, ETV5, LRRFIP1, PIPOX, CANX, ZNF22, AKAP8, AMACR, CDCA4,
BPIFA1, CPVL, SLC43A3, THBS4, RAB20, ARL4C, ATXN1, FMO3, AUTS2, ANO1, APOC2, PRMT2, HOXB2, NUDT21, LYST, GNLY, FAM107A, BMAL2, LRIG1, ALDH4A1, PRRG4, C5AR1, ALDH3A2, SCGB1D2, KHDRBS3,
BPHL, MEN1, PDIA3, DNMT3A, TBC1D9, LILRA2, GPSM3, HOXB6, RORA, MS4A3, MAL, LST1, SKAP1, B3GALNT1, ATP1A1, CYP27A1, EPN2, CDC20, RESF1, CDC42EP4, CALR, SETBP1, IL1RN, HLA-DPA1, ALDH1A3,
TLN1, TMOD3, WSB1, CNPY3, SFTPA2, ITGB2, TACSTD2, DHRS3, MED1, SCAMP1, AQP9, RPE, NR2F2, PCDHGA3, ANXA9, SERPINB8, WFDC2, SIVA1, PGC, B3GNT2, SLC27A3, ITGA4, ALOX15B, LPCAT1, CALCA,
BMP2, TEX30, PPP1R3C, ASRGL1, DBT, ARL6IP5, NCAM1, LIMA1, CAMP, FRMD4A, RAB27A, IPO5, KLHL23, TCEAL2, CFHR2, TRIM13, IQGAP2, ALDH2, RLN1, HP, MLF2, BCAT2, TPI1, TREM2
